B4GALT6
Homo sapiens, CM4AI KOLF21J CRISPRi Gene Perturbation Atlas, Harmonizome

Up-regulated genes (256):
PRRT3, GRIA2, C2CD4D, AREG, COL6A5, CHRNG, SYT15B, ACKR1, KCNT1, MPL, SCUBE3, SPDEF, CTAGE15, ASCL3, GCNT3, GRP, CLDN5, OR2L2, ODF2, SLC26A9, SLC26A1, RPL13A, SCG2, VCX3B, CAV1,
ORM2, FETUB, TBC1D10C, THADA, ENTREP2, MFAP5, LY6L, CFAP206, PCDHB6, GPR6, PIK3R1, LRRD1, C8orf74, SPMIP9, ARMH2, TCEA3, TNS2, DNAH10, FGF7, DUSP5, TTC36, TCHH, CCDC85C, RPL41, ZNFX1,
CFAP210, SNCB, GLYAT, ZSCAN9, TAS2R46, WWC3, C2CD4B, TP53I3, DEFB1, PRR15L, SMPX, SPMIP11, ATRIP, C20orf204, ANGEL2, ELFN2, ERCC4, SQOR, CLCA4, PXT1, ART1, ALPL, GTSF1, TMEM106A, CCNA1,
RIN2, RALA, SMIM22, DNASE2B, RSRP1, CFB, PHYH, CCDC127, HLA-DQB2, PHLDB3, MUC1, RXFP3, PCYT1B, CNGA4, LCN1, GASK1B, CLDN22, SMLR1, LY6G5C, CYP2C8, SLC25A41, CX3CR1, SPEGNB, S100A14, PLCB1,
SERPINI1, PGBDF, SMIM38, EDDM3A, TM4SF1, IHO1, FCRLB, FOXD4L4, LRRC63, IFITM5, CHKB, GRIN3B, SERPINB8, OR2D3, GALR3, ELAVL4, RAB27B, TPH1, OR2AG1, CMBL, ERCC2, EXOC3L1, HNRNPCL1, USP26, EDN3,
ABLIM3, MYO1G, TMEM132E, LNP1, MTMR10, TMEM176B, PLN, PSG9, ZNF492, MSANTD1, VWA5B1, ADRB1, CCNB1IP1, CTF1, YY2, OPRL1, CDSN, EDN2, NECAP1, C1QTNF9, SLC2A7, UBE2T, SELENOS, UBE2O, UTS2R,
KLLN, SDSL, PSCA, F2RL2, ITGA11, RUFY4, MYO7B, OSGIN1, OR52N2, BTBD16, TRIM15, PTH1R, ATOH1, PCDHGA9, OR2A12, CXCR2, AQP6, KCNH4, CALML5, OR14J1, IL12A, PRSS22, VCX3A, TGM1, BATF,
TMPRSS13, PABPN1, TRPV2, ANKLE2, CFAP99, PCDH19, FNDC3B, PCDHB8, CDK15, FIBIN, ZMYM5, FCGR2A, GSDME, PITX3, DRD4, ETV3L, GOLGA8H, NTRK2, FER1L6, CD248, ARV1, RPA4, STING1, CLEC6A, UGT1A8,
SOX10, C1QL4, TTC21B, ZNF366, ASMTL, CRBN, SSMEM1, PRSS16, TRIM59, FOXD3, GGT6, CYP2F1, ATP2B3, LAIR1, MROH2A, ZNF441, CXCR4, SMIM43, CD3D, NPFFR1, AVPR1A, NCBP3, CPLX4, ZBTB44, GLCCI1,
NHLH1, STC1, HES7, TBPL2, SDHA, IL10, THSD8, EBF3, SDS, SLC5A8, CIROZ, TRPM5, AGXT2, SSTR1, MAG, BEST1, MMP3, NIM1K, PLPPR1, TSGA13, LZIC, SLC2A4, NACA2, PRCD, TMPRSS3,
SSX3, NT5DC4, CALML6, PCDHGB4, MYPN, LDLRAD2
